epothilone-b
Homo sapiens, Harmonizome dataset LINCS L1000 CMAP Chemical Perturbation Consensus Signatures

Set type: small molecule perturbation
Association: gene-small molecule associations by differential expression of gene following small molecule perturbation
Measurement: gene expression by L1000 assay

Decreased expression (1):
- UBE2C (ubiquitin conjugating enzyme E2 C)
